Organism: Homo sapiens
Source: Enrichr library Diabetes Perturbations GEO 2022
Set type: genes differentially expressed in disease samples or models against controls
Resource: https://appyters.maayanlab.cloud/#/Gene_Expression_T2D_Signatures

Up-regulated or higher (218):
PCDHB15, NAB2, NSF, COMMD8, ADGRL1, MYH1, HBA1, HECTD2, MBIP, TOMM6, GP1BA, F10, RAB7B, SLAMF7, PCOLCE, SUSD1, RCBTB2, TESC, SCD, ZNF586, ACSL5, PCOLCE2, PLIN1, GAS2L2, CACNG6,
DACH1, MYO1G, PLB1, NDUFA13, GYG2, TTLL9, EBP, RIDA, GREM2, AQP4, ZBED8, SAA2, SLC39A11, EHD3, S1PR1, SNCA, NPIPA3, LRRTM4, CALML6, PLA2G4B, GLIPR1, TRIL, LUM, CHST15, SERF1B,
COL4A6, SENP3, DKK2, AMER2, HEPH, MFAP3L, NDUFC2-KCTD14, SEZ6L2, ADAT1, PRKAG2, PLK1, CDA, PRG4, LDHA, MFAP5, OLFM1, ALOX15, PIM1, LST1, SHC3, TMEM176A, FES, SCPEP1, CCDC134, FCGR2C,
TSEN15, DLK1, NBPF12, ALAS2, PYCR1, IL2RB, SF3B4, SSC5D, SNAI1, MYD88, CD274, PITPNM3, COL3A1, P2RY1, CDK14, CPNE5, PTPRD, GPC6, FAIM2, PDE2A, CIB2, BOLL, LAMB3, GNG2, PNPLA6,
BMP2K, SMO, MYBPC2, TMED7-TICAM2, CALCR, ZNF709, ANKRD2, CBLN1, ZFP1, ZBTB22, GNRH1, STARD4, ENPP2, NR4A3, GRIN2A, SLC16A3, FXYD5, PRIM1, TTR, BCL10, NR4A1, PFKFB1, SERGEF, ITGB4, BCHE,
PRICKLE2, MYLK4, MND1, AOC3, THRSP, ZNF746, PABPC5, CX3CR1, ADRA2A, SLC10A3, PFKFB4, SGK1, PPP1R1C, PRMT3, TMEM87B, BORCS6, PNP, ZSCAN16, LEP, SERPINA5, G0S2, SFRP4, PCNA, OTUD6B, GRB14,
TBC1D3L, THAP9, ARRDC3, MRC2, PRKAG3, NANOS1, CENPH, ACTN3, CACNA2D2, CCDC175, SLC19A2, GPRASP2, ARMC6, CD248, GADL1, RHOXF1, NTM, ITGBL1, TWIST2, GNG10, GOLPH3, SNCB, INTS12, EN2, CPQ,
NELL1, IFI44, ADAMTSL1, IL2RA, SLC5A1, IRF2BP1, HCN1, TYRP1, DUSP2, RIIAD1, FOXF2, HTRA1, EMB, ABRA, CYP1A1, SLC17A9, NLRP3, KLF10, CTXN3, SAA1, HTR1D, CORO1C, THY1, PVALB, CD276,
RNF182, RBP4, MYOF, SERPINI1, PCK1, CIDEC, NINJ2, OSBPL7, PTPN20, F13A1, FAM43A, ACKR3, MRPL39, AGPAT1, P2RY14, MEOX1, ZNF273, MDH1B

Gene list: GSE137631 Obese-RYGB Exercise Hs Muscle
Study: GSE137631
